PAM
Homo sapiens, Harmonizome dataset LINCS L1000 CMAP CRISPR Knockout Consensus Signatures

peptidylglycine alpha-amidating monooxygenase. This gene encodes a multifunctional protein. It has two enzymatically active domains with catalytic activities - peptidylglycine alpha-hydroxylating monooxygenase (PHM) and peptidyl-alpha-hydroxyglycine alpha-amidating lyase (PAL). These catalytic domains work sequentially to catalyze neuroendocrine peptides to active alpha-amidated products. Multiple alternatively spliced transcript variants encoding different isoforms have been described for this gene but some of their full length sequences are not yet known. [provided by RefSeq, Jul 2008] (NCBI Entrez Gene Database, 5066)

Link: https://ncbi.nlm.nih.gov/gene/5066
Set type: gene perturbation
Association: gene-gene associations by differential expression of gene A following perturbation of gene B
Measurement: gene expression by L1000 assay

Increased expression (250):
IKZF1, RPS4Y1, ITM2A, CDCA4, MAP7, CXCL12, SORL1, NRN1, CST7, CD200, RPS5, PUF60, CD53, MPO, PCNA, H2AX, SERPINA1, PXMP2, FYB1, SIRT3, ALDH1A1, METRN, FEZ1, LTF, AKR1B10,
CAMP, SLC27A2, AIF1, HOPX, ZNF589, SELL, UGT2B17, ADH5, TADA2A, CD8A, MMP9, PPA2, LSM5, SLC37A4, GZMB, PRF1, LYZ, GUSBP3, SPON1, CD48, ARHGDIB, IQGAP2, MS4A6A, LAIR1, SNRPB,
SPARCL1, LCP2, HSD11B1, CD99, PTGIS, SLA, BBOX1, AGR2, NQO2, CD14, DCXR, GINS1, SERPINB9, COL18A1, GPR171, AKR1A1, MRPL19, ESD, ABHD10, UGT2B15, OLFM4, ABCG2, SAMSN1, CCND2, ELP5,
LAMP5, PSRC1, GNAO1, SPARC, THYN1, GZMK, P2RY13, GATM, DEFA4, DHFR, LIG1, KDM5D, SLCO2B1, CLEC11A, CTSG, MS4A3, SLC47A1, IGSF6, FCER1G, SLC15A2, GPI, ALDH3A1, CPS1, DPYSL3, LCP1,
MAPRE2, HAUS4, CYP4F3, PRKDC, CCNA2, HPRT1, NKG7, MNAT1, COMMD10, CXCL9, PARP2, PCP4, CSTA, VAMP1, FGL2, SASH3, IL2RG, CRYL1, ELANE, IL2RB, C1QBP, NR2F1, SNX5, PRG2, LMNB2,
RNASE2, TCEA1, GZMH, JAM3, NT5DC2, P2RY14, GINS2, RNASE3, NID2, RARRES1, SKIC8, RCAN2, CEACAM5, GTF2H2B, C1QA, CPNE1, S100B, BIRC5, RCN2, CPVL, COL6A2, CRIP2, HNRNPL, ARG1, EMX2,
MGP, CPQ, MS4A4A, RHOH, AKR7A3, ITGAL, HMGB3, PSMB3, PGAM1, PSIP1, CLEC7A, ASPA, ITK, PRIM1, PNN, SNRPA, TRMT5, SFN, TECR, PRMT1, RGS1, IFITM1, C3AR1, PAX6, PEG3,
KIF20A, MYO5C, GPATCH8, VSNL1, ARHGAP15, CD2, SNHG14, POLE2, FGF13, PTGDS, PRKCB, ADAMDEC1, LANCL1, PGD, DHCR7, CXCL10, PDE4D, IGFBP2, CA2, AHCY, MAP2K6, CD3E, HMBS, HOXC6, SLC25A6,
SELENOP, PADI2, CLDN8, COX5A, UNG, IL16, CLCA1, TOX, RIDA, EI24, PTPRN2, CEP43, HOXB2, PER2, CAD, MRPS27, MST1, RANBP1, ALDH2, ANXA6, NANOG, FNBP1, POLE, ARHGAP25, TYROBP,
TXNL4A, PER3, SNX17, NDUFC1, COG2, RNF130, MGAM, PRR5L, CHN2, STAT4, IFT52, PLCL2, LY86, CDC20, CD4, MCM4, HEY2, ABCA8, GIMAP5, EPAS1, WWOX, SEC23A, ARHGEF40, PGAP2, RPS25

Decreased expression (249):
ATF3, ISG15, MX1, IFI6, IFIT1, EGR1, CXCL8, LAMP3, XIC, GPRC5A, RTN2, TM4SF1, CRYAB, CFB, TTN, MX2, H2BC12, MYBPC1, IFIT3, GDF15, FABP4, COQ8A, IFI44, HMOX1, IFI27,
H2AC6, TNNC1, GADD45A, CDKN1A, H2BC5, MYL2, SPINK1, KRT23, RND3, NEU1, H1-2, CCL20, AZGP1, CKM, TNNC2, IFI44L, IFIH1, ACTA1, HSPA1A, KLHL41, MYL1, GPNMB, PPP1R15A, FXYD3, BTG1,
JUNB, IL7R, RSAD2, TBC1D9, TNNT1, MYH2, PAPSS2, TNNI2, MB, TXNDC9, ASNS, CHAC1, FOSL2, IRF7, ISG20, CYP4B1, SLN, EMP2, CEBPB, FOSB, TUFT1, IRS2, ROBO1, NAV2, MAOA,
PFKM, CSRP3, VEGFA, AMOTL2, MAFF, IFRD1, TIPARP, H2BC9, DUSP5, PRAME, PPP1R3C, EEF1A2, MCL1, MYBPC2, MGLL, ATP2B1, MT1M, KRT13, COL11A1, EGR3, EMP1, HSPB8, CXADR, PRKAR2B, DDIT3,
CXCL1, OAS1, TRIB1, NR4A2, SAMD9, SIK1, PDLIM4, SLC1A1, EFEMP1, BIRC3, HDAC9, BST2, ARG2, TBX3, HSPB1, MMP7, EIF2AK2, MIR22HG, CD55, WWC1, OAS2, XAF1, CYP1B1, TPM3, RIGI,
MYO1C, ARNT2, HSPH1, INPP4B, MEF2C, PMAIP1, PPL, PDLIM5, CRIM1, TFPI2, MYOT, DEPP1, TNNI1, LY6E, ATP6V1C1, CXCL2, MAP1LC3B, TWIST1, NXN, PLK2, BTG2, TGFA, HAT1, NR4A1, LEPROT,
KRT15, GTF2IRD1, SWAP70, IFI16, CD9, H2AC8, SHROOM2, P4HA2, MBNL2, LOX, IL1B, TFAP2C, MYOZ2, FRS2, SSB, TACSTD2, RRAD, FADS3, PARP12, STC2, CEMIP2, CARMIL1, SCUBE2, KLF4, DUOX2,
ADAMTS1, PENK, ASS1, PPBP, GBP2, CLTB, STAT1, CLDN1, NUPR1, MITF, MYL11, PPFIBP1, TCEAL9, BCAT1, PELI1, GLRX, IGF1R, HERC6, KDM3A, ENO3, PLA1A, PLEKHB2, EPHA2, ATP2A1, RAB6A,
PDZK1IP1, IL6, HBEGF, RELB, KLHL24, MAPKAPK5, RNF128, PTP4A1, TYMP, EXT1, SEMA5A, LIMS1, PSCA, KLK10, COBLL1, CD44, NT5E, NDFIP1, USP18, IFIT2, RTP4, LIMCH1, TNFSF10, CAST, SAT1,
BMP2, TRIM38, FHL2, SEZ6L2, PRSS23, PF4, SQSTM1, GCC2, SPSB1, ITGAV, E2F2, UBE2B, GRN, MYC, GEM, BIK, IFIT5, FEM1C, CHIC2, PRR7, ASAP2, SOWAHC, TCIM, SMPX
